CPC006 HA1E 24H-pifithrin- ?-10.0
Homo sapiens, Enrichr library LINCS L1000 Chem Pert

Set type: genes differentially expressed after treatment with a drug or compound
Resource: https://clue.io/

Up-regulated or higher (175):
CBX3, CEP57, CDH3, CFH, CAST, PSG3, FOXC2, CPNE6, CPOX, OR10J1, REG1CP, PLEC, ZXDB, DIPK1A, MDN1, ZNF586, HNF4G, IER3, WASHC3, CEP104, CAPRIN1, PRNP, MPIG6B, PHGDH, NPAS1,
PMEPA1, P2RY13, CALU, DTNA, NREP, FN1, OAT, ADAMTS7, DIMT1, KIAA0319, BRCA2, IDS, ECEL1, NRIP3, PTPRF, CCND1, DYNC1LI2, IKBKB, PSMD10, TG, FSCN1, DICER1, ENDOU, IRS4, MOG,
NR0B2, DTNB, DENND5B, CLCN7, BMP7, UBE2C, NCR3, HINT1, LILRA2, AP2S1, CDK10, C11orf71, REEP5, HSPG2, KLHL26, DVL1, CTSB, HIGD2A, KAT8, NR0B1, GSC2, JAK3, CA12, MPC2, BSPRY,
AMPH, THRA, CES2, LPIN1, TAPBPL, GUCA1B, HOXB8, CASP1, IL17RC, FNBP1, ZWINT, TGM1, AP1S1, KIF5C, AURKA, MAP2K2, CDC45, OXSR1, POU3F1, EED, CXCL2, RHOV, KRT4, PTMA, EPHX2,
TNNT1, ELAC2, PRCP, HERC6, CA6, APOO, PTK2B, ATP5F1D, IMPG1, KAZALD1, H3C11, HADH, PRPF18, FOSL2, GNA15, VAMP2, SYNRG, LARP7, ITGA2B, RAD50, TBC1D9, UBE3B, MELK, MPP3, CTF1,
ACO2, AHCYL2, FECH, ADAM23, DNAI2, LIMCH1, HSPH1, RASA3, GTF2E2, TFPI, HIGD1B, IL12A, TAF4, PTGES, HSP90B1, ADCYAP1, DPM2, CCL25, ANP32A, CST6, ROBO3, P4HA2, HDAC6, DSN1, CHAF1A,
GNG5, TLL2, GOLGA2, CAPG, CXCR5, ATP6V1C1, NPRL3, PNMA2, HAVCR1, CD44, IGHM, TCP11L1, CSTA, TBC1D1, HES1, CCND2, PBX1, DDX31, CA4, RNF34, KCNQ1, ZNF33B, UBQLN2, OTULINL, INVS

Down-regulated or lower (203):
ABCC3, ABCE1, ABCF2, ABCF3, ABHD5, ACAT2, ACO2, ACOX1, ADAM18, ADCY2, ADO, ADRB2, ADSL, ADSS2, AGK, AKR1C1, AKT1, ALDH18A1, ALDH6A1, ANGEL1, ANKRD49, AP3D1, APBA3, ARID5B, ARPP19,
ART3, ARTN, ASAH1, ASGR2, ATMIN, ATP8A1, B9D2, BAIAP3, BBIP1, BBLN, BCAR3, BCAT2, BCLAF1, BID, BLNK, BNIP3L, C14orf93, CADM4, CALCB, CALD1, CALM3, CARD10, CCDC92, CCL18, CCNI,
CCR10, CCR4, CD1E, CD28, CD4, CD40, CD7, CD86, CDC25A, CDC42BPA, CDK2, CELSR3, CEND1, CENPS, CHAD, CHD7, CHRNA4, CHUK, CIB2, CIZ1, CLDN18, CLEC5A, CLUL1, CMAHP, CNOT4,
CNTNAP1, COLEC11, COPB2, COX10, CPNE6, CRK, CSNK2A1, CSPG4, CTDP1, CTDSP1, CYB5R2, DAAM2, DAXX, DCK, DDX3X, DLG1, DNAH3, DNAJC4, DNAJC9, DNPH1, DOCK6, DPT, DPY19L2P2, DSCR4, DTX2,
DUSP3, EGOT, EIF3M, ELK1, EMC9, EMCN, EPB41L1, EPRS1, ERG, EVA1B, EYA2, FAIM, FAM163A, FDPS, FERMT2, FEV, FGFR1, FLAD1, FOXJ1, FOXO1, FXR1, FXYD6, GAB2, GABPB1-IT1, GADD45B,
GALNT1, GALR3, GET1, GFOD1, GH1, GLCE, GMNN, GOLPH3, GPATCH8, GUK1, GULP1, GUSBP11, GZMK, HGF, HMGCS1, HOXC5, HSD17B12, ILRUN, KDSR, KIFBP, KNOP1, LBR, LRRC41, LYRM1, MAPKAPK2,
MEF2C, MINDY2, MPC1, MUC1, MYDGF, NFIL3, NIBAN1, NOS2, NOTCH2, NR1H2, NT5DC2, NUP133, PARP2, PLA2G15, PLEKHJ1, POLB, POP4, PRB1, PSME1, PSMG1, PTGER4, PTGS1, PUM2, PVRIG, PXN,
RAB27A, RADX, RAI14, RBMXL2, RFNG, RPL39L, RPN1, SCARB1, SKP1, SLC75A1, SMARCA4, SSBP2, ST3GAL5, ST6GALNAC2, SUGCT, TCAF1, TMED10, TMEM109, TMEM259, TOR1A, TRIM2, TRMO, TXNL4B, UFM1, USP14,
WIPI1, XBP1, ZMYM2
